BRD-K79619196_-666_A375_6.0_h_10.0_um
Homo sapiens, Harmonizome dataset LINCS L1000 CMAP Signatures of Differentially Expressed Genes for Small Molecules

Set type: small molecule perturbation
Association: gene-small molecule associations by differential expression of gene following small molecule perturbation
Measurement: gene expression by L1000 assay

Increased expression (30):
1060P11.3, ALCAM, ALDOC, BNIP3, CD55, CEBPB, CHIC2, CPS1, DKK3, DUOX2, ENO2, HOPX, IGFBP7, IL32, KCNK1, KRT7, LGALS4, NCF2, NFIB, OLFM4, PDGFRA, PLS1, PNMA2, SMAD3, SOX9,
TFRC, TLR4, TM4SF1, TPD52L1, YBX1

Decreased expression (6):
WT1 HMOX1 SLC39A6 HSPA1A SFRP1 HLA-DQB1
